CPC006 MCF7 6H-penfluridol-30.0
Homo sapiens, Enrichr library LINCS L1000 Chem Pert

Set type: genes differentially expressed after treatment with a drug or compound
Resource: https://clue.io/

Up-regulated or higher (175):
AASS ABCA5 ADAMTS7 ADCYAP1 ADH5 ADO AK2 AKR1B1 AMACR AMDHD2 ANGPTL2 ANKRD10 ANKRD17 ANO1 ANO2 AP2S1 APBB1 AQP1 ARHGAP33 ARHGAP35 ARID5B ARL6IP1 ARMC1 ART1 ATN1
ATP11A ATP2B3 ATP6V0E2 AURKA AVP BAG4 BAP1 BATF BCL7C BCLAF1 BHLHE40 BMP15 BTN2A2 C11orf71 C1orf116 C1orf54 C2orf42 C5 CACNA1B CACNA1I CACNG4 CACNG5 CALM3 CALU CAPN10
CARMIL1 CCDC59 CCL25 CCND2 CCR9 CD40 CD44 CDC40 CDH10 CELF3 CEP104 CEP76 CHD7 CHD8 CHKB CLDN7 CLEC16A COIL COL10A1 COL1A1 COL2A1 COPZ2 CR2 DDX18 DGCR11
DHRS7 DICER1 DNAH6 DPYSL3 DR1 DTNA DUSP5 DYRK2 DYSF EDA EDEM2 EEF1A2 EGFR EI24 EIF1AX EIF1B ELF5 EN1 ESR1 F11R FAIM FAM149B1 FAM174C FBXL12 FGF6
FOXC2 FZD3 GABRB3 GCFC2 GLP2R GOLGA2 GPR107 GPR22 H2BC4 HAVCR1 HEMK1 HIC2 HIGD1B HNF4G HOMER2 HSP90B1 HSPH1 HYMAI IGFBP1 IGHM INKA2 ITPR1 JPT2 KDM3A KIF18B
KIRREL1 KLHL21 LAP3 MELK NABP1 NOTCH1 NOX4 NPHP4 NPRL3 NPTN ODAD2 ODR4 OSGIN1 P4HA2 PCGF2 PGR PLK1 PNP POLR1C POU5F1P4 PPCDC PPP6R1 PRCP PRKAR1A PRKAR1B
PSMA7 PTK2B PTPRF PWP1 RAD50 RAD51C RASL12 REEP5 REG1CP SH3BP5 SLC35A1 SMC1A SMNDC1 SMYD3 SORBS3 SPAG7 SYK SZRD1 TAF1A TLCD3A UBQLN2 USP14 UTP14A ZC3H7B ZNF586

Down-regulated or lower (48):
DHX29, DGCR6L, TOR1A, AGGF1, DHRS2, EGFR, FAHD2A, GRK3, DUSP4, B9D1, EVA1B, TANC2, TSPAN3, CHRNE, GTPBP4, ELK1, ERAP2, AKAP13, NALF2, ATOX1, DEGS1, PUM2, STAT5B, CTNNA1, DNAH3,
BCKDHB, DHRS7B, FAM163A, CCR4, COPB2, KAZALD1, ZNHIT2, BBLN, SUGCT, AKAP17A, TALDO1, ZNHIT3, TMEM268, ZNF783, FZD9, CLUL1, PLEKHH3, TRIM2, FBXO2, ZNF79, ZNHIT6, B4GALT7, CALHM2
